Organism: Homo sapiens
Source: Enrichr library LINCS L1000 Chem Pert Consensus Sigs
Set type: genes differentially expressed after treatment with a drug or compound
Resource: https://maayanlab.cloud/sigcom-lincs/#/Download

Up-regulated or higher (248):
MAP7, FGG, PMEL, TNFRSF11B, GREM1, RAB38, TPCN1, ZFHX3, GSDME, PDLIM7, CNN1, MT1E, KDELR1, MT1G, SEZ6L2, ASCL1, TPI1, RPRM, TXNDC9, MICAL2, MYH11, CRIP2, SCG5, TRPC1, RFTN1,
CADM1, RAB3B, FLNA, LYN, CPE, NDRG1, COCH, PDGFD, ATP8A1, SCAMP4, ENTPD3, SLC22A3, PLOD2, DNAJC22, PIGB, RET, NKX2-1, PHACTR2, GBE1, ENO1, TBC1D4, NUSAP1, CCL19, RIMS2, DEPTOR,
CXCL14, AP3D1, DPYSL3, QSOX1, NPDC1, MAPK6, SLCO2A1, DHCR24, TCIM, DLK1, TYR, CCL21, ITPRID2, PRDX4, SEC24D, LAPTM4B, PKM, NFASC, STAT1, G3BP1, AXL, PLXNC1, S100A7, CXCL9, ST3GAL5,
SPOCK1, AURKB, SVIL, SYNGR2, ITGB1BP1, CYBA, FGB, HMGN3, MT1H, PFKP, NPTN, PRG2, ATP8B1, IFITM2, PFKFB3, FADS2, AGRN, MCM4, SNCA, RAD21, TMEM14B, LBH, APOH, ZNF512B, MT1F,
SLC27A2, ACTB, MT1HL1, KDM3A, EIF1AY, CDH2, IKBKE, IGFBP5, PLPP2, ALDOA, GOLGA8H, PLAC8, AKR1B10, PIP4K2A, IFRD2, IFITM1, VLDLR, MFGE8, IFI44L, LY6E, THBS1, TENT5A, CCR7, DMPK, MARCKS,
MLANA, KRT7, TUBA4A, SOAT1, RBPMS, PDE8B, MYBL2, RAB2A, MEIS2, OLFM1, SST, UCP2, GNA11, KCNE4, RBP1, CCL20, CPB1, INSM1, SLC67A1, NR3C1, PEG10, IPCEF1, LIMCH1, EEF1A2, GLS,
MKNK2, AFP, CAPN3, CHGB, GPX3, PCYOX1, HHIPL2, AK4, KCNMB1, LGALS3BP, BST2, PMP22, DPYSL2, GAPDH, SPARC, LMO3, GNA14, TGM2, ISL1, YME1L1, KYNU, ROBO1, WFDC1, CYC1, SLC34A2,
TMEM45A, LMOD1, FADS1, NPY, HACD1, NAV2, GPC4, TNC, BSG, OBSL1, NSG1, MEIS1, COL4A5, CITED2, DCT, SEMA4C, PLCB4, CST3, CXCL12, TYRP1, COL4A3, NUAK1, EOGT, QPCT, C3,
AGT, EPHX1, LOXL1, SRC, TNS3, GOLT1B, KAZN, SLC43A3, TRIB2, AMIGO2, UGT2A3, STAR, CTSH, HOOK2, LGR4, THOC7, RAB32, CSRP1, TGFB1, HEG1, OXTR, FHL1, PCLAF, CXCL2, LDOC1,
PLK2, CD177, CCNB2, GOLGA8A, UBE2E1, ADAMDEC1, C7, CRISP3, LRP12, PIEZO2, PCP4, SAMD4A, ACTN4, PRR7, DNAJA3, MS4A1, GPI, MAMLD1, ISG15, SCG2, PHLDA2, RNF167, CCN3

Down-regulated or lower (249):
TPK1 IFT57 ATF4 CLCN4 SEC62 TPST2 ADIRF FGFR2 CD93 LPL RAMP1 MAGEB2 EFNB2 PIK3CA AHNAK PPARG GLUD1 BRD4 EVA1B TMPRSS3 ZNF423 EVI2A NRN1 GLO1 COL5A2
MPP1 S100A10 HSD17B4 PKIA YPEL5 SOD2 CHMP6 ANGPT2 CSRP2 PROCR PDZD2 LAMA3 DUSP6 DEFB1 KLF4 OLFML3 ITGA6 SERPINB9 DRC9 HSDL2 SRGN SPA17 CHAC1 COL6A2 SPP1
ZSCAN18 ID3 SPON2 MRPS16 DAP3 STEAP1 FPR1 TCF12 MEOX2 IL17RB PLTP SCGB1D2 GOLM1 PAK2 FKBP1B SORL1 OLFML2B EMP1 STOM ABCG1 EZR LOXL2 SERPINB5 MAPK1 ANO1
HEBP2 CD163 SELE CAST S100A8 PTBP3 RNASE1 MFAP3L S100P RGCC RESF1 WLS ANXA2 ARG2 FCGRT WDR19 PNKP KLK6 OGA DHRS3 NUDT4 NOTCH1 GRB7 ANGPTL2 MDK
MSLN TRIM29 PSAT1 ARHGAP29 FCGBP ZNF165 DDAH2 MMP19 UNC13B PPP3CA RALBP1 MYRF SNX13 BLNK ITGA5 CLDND1 PRPF4 PER1 TGIF1 RAPGEF2 SMAD1 RETREG1 GPM6B ELF3 PTGES
TXN PRF1 TACSTD2 JAK2 MID1 PLCB1 LPIN2 LRRC17 F2RL1 GLUL MAOB KRT5 CXCL8 RBPJ COL6A3 DEPP1 KCTD12 ESM1 SCGB2A2 FCGR3B FABP4 TP53I3 SRPX GRAMD1C TUBB2A
NT5E BCL2L1 DAXX PTN ZBTB16 ECI2 EHD3 CRKL CNOT4 TM6SF1 DDIT3 CALCOCO2 TMT1A SERPINB6 PLBD1 FDX1 IKZF1 TSPAN5 DOCK9 BACH2 MECOM USP15 SLC12A7 FAR2 SERINC5
MGP AP2B1 TUT7 S100A9 PDE4B ARHGEF6 GJA1 TGFBR2 ADD3 PPP4R1 KIAA0040 STC2 HOXB7 ERAP1 ZNF32 VWF CYP4B1 AGTR1 CCN6 RCAN1 ACOX1 SGCB NUDT11 POU4F1 DNM1L
ASNS ZFP36L2 AREG SH3YL1 FEZ1 SAV1 CD14 KLF6 COLEC12 SH3TC1 CD248 KRT19 LGALS4 COL6A1 NCOA1 ASS1 CHN1 COBL MRTFB EGFL6 SLC1A3 VSIG4 ISLR NSFL1C CTSK
ICAM2 HSP90AA1 MAP1A ALOX5 ANPEP ACAT2 TWSG1 ABHD10 SLC16A5 FKBP5 KLK10 GZMH F13A1 HBB PLAAT3 ZNF395 PAPSS1 PCOLCE CIAO3 BPGM ANXA1 BPHL TBC1D1 RBM6

Gene set: Tracazolate
